Organism: Homo sapiens
Source: Enrichr library LINCS L1000 Chem Pert
Set type: genes differentially expressed after treatment with a drug or compound
Resource: https://clue.io/

Up-regulated or higher (119):
FOXO4, HSPH1, SH3BP5, GSTA1, KLHL24, AURKA, MFAP5, ANPEP, SEC31A, CDH1, TSPAN13, CAST, PRRC1, TFF1, FTH1, HEPH, STC2, MYO6, MAST2, P4HA1, MERTK, KRT15, FZD7, RSL1D1, SESN1,
PROM1, DYRK3, PBLD, CRABP1, PDCD4, CCNG1, RBKS, RARRES1, ABHD4, PRUNE1, ATP2C1, KRT5, HSPA1A, PPL, ABL1, CRYAB, TBC1D4, SLC35A3, PLBD1, AKR1C2, KCNJ2, MME, KRT14, FXR1, KRT13,
FAM117A, TSPYL5, S100A10, AKR1C1, GADD45B, RRBP1, KRT19, HSPE1, CES2, CXADR, GABARAPL1, RPL31, CREM, DEPTOR, SULT1A1, MYB, SNHG32, BAG3, NR1D2, NID2, EGFR, SI, ACKR3, MAP7, KRT17,
EPCAM, DDX17, CRABP2, NRIP1, CD24, EGFL6, DDC, GABRP, DSP, RETREG1, DNAJB6, DUSP14, ST6GALNAC2, LANCL2, BBX, PERP, JUP, CCNB1IP1, ZBTB38, C1orf54, GLUL, HMOX1, PGAP1, CSNK2B, ACBD3,
ST13, CSRP2, SLC2A3, TXNIP, KRT8, NFIL3, EPHX1, CAT, CES1, APOB, CGA, FOSL2, TBX3, QPRT, CD163, P4HA2, CEACAM6, BAG6, PDZK1

Down-regulated or lower (123):
- AKAP12 (A-kinase anchoring protein 12)
- ALDH1A3 (aldehyde dehydrogenase 1 family member A3)
- AMDHD2 (amidohydrolase domain containing 2)
- ANK2 (ankyrin 2)
- ANKRD10 (ankyrin repeat domain 10)
- ASRGL1 (asparaginase and isoaspartyl peptidase 1)
- BAMBI (BMP and activin membrane bound inhibitor)
- BHLHE40 (basic helix-loop-helix family member e40)
- BRCA1 (BRCA1 DNA repair associated)
- C1R (complement C1r)
- C3 (complement C3)
- CCDC85B (coiled-coil domain containing 85B)
- CCNE2 (cyclin E2)
- CD47 (CD47 molecule)
- CDC7 (cell division cycle 7)
- CDCA4 (cell division cycle associated 4)
- CDK2 (cyclin dependent kinase 2)
- CENPU (centromere protein U)
- CHL1 (cell adhesion molecule L1 like)
- CHRDL1 (chordin like 1)
- COPS7A (COP9 signalosome subunit 7A)
- CRIP2 (cysteine rich protein 2)
- CXCL1 (C-X-C motif chemokine ligand 1)
- CXCL12 (C-X-C motif chemokine ligand 12)
- CXCL8 (C-X-C motif chemokine ligand 8)
- DHFR (dihydrofolate reductase)
- DHRS2 (dehydrogenase/reductase 2)
- DKK1 (dickkopf Wnt signaling pathway inhibitor 1)
- DLX2 (distal-less homeobox 2)
- DTL (denticleless E3 ubiquitin protein ligase adapter)
- DUSP4 (dual specificity phosphatase 4)
- DUSP6 (dual specificity phosphatase 6)
- EIF5A (eukaryotic translation initiation factor 5A)
- ENC1 (ectodermal-neural cortex 1)
- EPHA2 (EPH receptor A2)
- EPHB2 (EPH receptor B2)
- ETV1 (ETS variant transcription factor 1)
- EXOSC4 (exosome component 4)
- EZH2 (enhancer of zeste 2 polycomb repressive complex 2 subunit)
- FABP7 (fatty acid binding protein 7)
- FEN1 (flap structure-specific endonuclease 1)
- FHL1 (four and a half LIM domains 1)
- FOSL1 (FOS like 1, AP-1 transcription factor subunit)
- FSD1 (fibronectin type III and SPRY domain containing 1)
- GINS2 (GINS complex subunit 2)
- GNAS (GNAS complex locus)
- GPD1L (glycerol-3-phosphate dehydrogenase 1 like)
- GRIA2 (glutamate ionotropic receptor AMPA type subunit 2)
- ID1 (inhibitor of DNA binding 1)
- IER3 (immediate early response 3)
- IFI27 (interferon alpha inducible protein 27)
- IFITM1 (interferon induced transmembrane protein 1)
- ITGB1BP1 (integrin subunit beta 1 binding protein 1)
- ITPR1 (inositol 1,4,5-trisphosphate receptor type 1)
- JUN (Jun proto-oncogene, AP-1 transcription factor subunit)
- KAT2B (lysine acetyltransferase 2B)
- KLF6 (KLF transcription factor 6)
- L1CAM (L1 cell adhesion molecule)
- LOC100505650
- MCM10 (minichromosome maintenance 10 replication initiation factor)
- MCM5 (minichromosome maintenance complex component 5)
- MCUB (mitochondrial calcium uniporter dominant negative subunit beta)
- MELK (maternal embryonic leucine zipper kinase)
- METRN (meteorin, glial cell differentiation regulator)
- MGLL (monoglyceride lipase)
- MMD (monocyte to macrophage differentiation associated)
- MX1 (MX dynamin like GTPase 1)
- MYBL2 (MYB proto-oncogene like 2)
- NCALD (neurocalcin delta)
- NFIB (nuclear factor I B)
- NR2F2 (nuclear receptor subfamily 2 group F member 2)
- NRGN (neurogranin)
- NT5E (5'-nucleotidase ecto)
- PAPSS2 (3'-phosphoadenosine 5'-phosphosulfate synthase 2)
- PCSK1 (proprotein convertase subtilisin/kexin type 1)
- PDGFRA (platelet derived growth factor receptor alpha)
- PFKP (phosphofructokinase, platelet)
- PHLDA1 (pleckstrin homology like domain family A member 1)
- PHLDA2 (pleckstrin homology like domain family A member 2)
- PLA2G2A (phospholipase A2 group IIA)
- PLAT (plasminogen activator, tissue type)
- PLN (phospholamban)
- POLD4 (DNA polymerase delta 4, accessory subunit)
- POLE2 (DNA polymerase epsilon 2, accessory subunit)
- POP5 (POP5 ribonuclease P/MRP subunit)
- PRIM1 (DNA primase subunit 1)
- PRKCA (protein kinase C alpha)
- PRSS3 (serine protease 3)
- PTGS2 (prostaglandin-endoperoxide synthase 2)
- PTPN12 (protein tyrosine phosphatase non-receptor type 12)
- PXMP2 (peroxisomal membrane protein 2)
- RFC5 (replication factor C subunit 5)
- RGS1 (regulator of G protein signaling 1)
- RGS4 (regulator of G protein signaling 4)
- RNASEH2A (ribonuclease H2 subunit A)
- RRM2 (ribonucleotide reductase regulatory subunit M2)
- SCD (stearoyl-CoA desaturase)
- SERPINE2 (serpin family E member 2)
- SLC20A1 (solute carrier family 20 member 1)
- SMAD1 (SMAD family member 1)
- SOBP (sine oculis binding protein homolog)
- SPOCK1 (SPARC (osteonectin), cwcv and kazal like domains proteoglycan 1)
- SPRED2 (sprouty related EVH1 domain containing 2)
- SPRY2 (sprouty RTK signaling antagonist 2)
- SPRY4 (sprouty RTK signaling antagonist 4)
- SQOR (sulfide quinone oxidoreductase)
- STK17A (serine/threonine kinase 17a)
- STX1A (syntaxin 1A)
- SULF1 (sulfatase 1)
- TACC1 (transforming acidic coiled-coil containing protein 1)
- TFPI2 (tissue factor pathway inhibitor 2)
- TGFBI (transforming growth factor beta induced)
- THBS2 (thrombospondin 2)
- TK1 (thymidine kinase 1)
- TNC (tenascin C)
- TRIB3 (tribbles pseudokinase 3)
- TUBB2A (tubulin beta 2A class IIa)
- TUBG1 (tubulin gamma 1)
- UBE2E3 (ubiquitin conjugating enzyme E2 E3)
- VSNL1 (visinin like 1)
- WSB2 (WD repeat and SOCS box containing 2)
- YWHAB (tyrosine 3-monooxygenase/tryptophan 5-monooxygenase activation protein beta)
- YWHAH (tyrosine 3-monooxygenase/tryptophan 5-monooxygenase activation protein eta)

Set: LJP005 A549 24H-geldanamycin-3.33
